Beta-Naphthoflavone-1500 mg/kg in CMC-Rat-Liver-1d
Rattus norvegicus, Enrichr library DrugMatrix

Set type: genes differentially expressed in rat or human cells and tissues after a compound
Resource: https://ntp.niehs.nih.gov/drugmatrix/

Up-regulated or higher (319):
Aasdhppt, Acaa1b, Acads, Acox2, Acp2, Acsl5, Adipor2, Adora3, Adprs, Afg3l2, Aif1, Akr1c14, Akr7a3, Alad, Amacr, Anapc5, Ang, Aox1, Ap2m1, Apoa1, Apoa2, Apoc1, Apoe, Arf4, Arf5,
Asgr1, Tat, Atp5mc2, Atp5pb, Atp5po, Avpr1a, Banf1, Bsg, C1h11orf58, C1qa, C1qb, C1qc, C4bpb, C9, Ca3, Ca5a, Cacybp, Calm2, Calm3, Canx, Capn15, Casp7, Cavin3, Cbr4, Ccdc80,
Ccng1, Cd302, Cd36, Cd63, Cdc42, Cdk1, Ces1c, Cfl1, Chka, Cideb, Clec4f, Cmpk1, Col4a1, Comt, Copb2, Cope, Copg1, Copz1, Copz2, Coq3, Cox5a, Cpb2, Crem, Csad, Ctsc,
Ctsd, Ctss, Cyb5a, Cyp1a1, Cyp1a2, Cyp2a2, Cyp2c11, Cyp2c22, Cyp3a23-3a1, Cyp51, Ddhd1, Depp1, Derl1, Dmgdh, Dnajc3, Dstn, Dusp7, Dynll1, Dynll2, Ebp, Echdc1, Echs1, Eci3, Egfr, Eif4e2,
Emc3, Enpp2, Ephx1, Ephx2, Erp29, Exosc4, Fabp1, Fads1, Fah, Fcgrt, Fgb, Fgf2, Fh, Flna, Fmo5, G6pd, Gabarap, Gadd45a, Gc, Gckr, Gclc, Gemin6, Gfm1, Ghdc, Gjb1,
Glod5, Gnpnat1, Gpm6a, Grpel1, Gsta2, Gstm1, Gsta3, Gstp1, Gstt3, Gtf2b, Hacd2, Hibadh, Hmga2, Hmgb2, Hmgcs1, Hnrnpf, Hoga1, Hp, Hpn, Hsd17b10, Hsd17b12, HSD3B, Hsd3b7, Hspb8, Hspe1, Idi1,
Il1rap, Inhbe, Insig2, Irf9, Itm2c, Jagn1, Jtb, Kcna2, Pnp, Kynu, Lcat, Ldha, Lgals8, LOC100910973, LOC302085, Lsr, Lyve1, Macroh2a1, Me1, Mgat3, Mgst1, Mlycd, Mmp2, Mpst, Mrpl15,
Mrpl17, Mrpl18, Mrpl27, Mrpl28, Msmo1, Mst1, Mtch2, Nae1, Naxe, Ndufaf8, Ndufb10, Ndufs7, Ndufv2, Nedd8, Nfe2l2, Nlgn2, Nme1, Nme2, Npc2, Npm1, Nqo1, Nsdhl, Orm1, Osgin1, P4hb,
Pabir1, Pbld1, Pdia3, Pdia4, Perp, Pfdn1, Pgam1, Pgk1, Pgrmc1, Pgrmc2, Pkdcc, Plg, Plpp3, Plrg1, Pnrc1, Polr2g, Pon1, Popdc2, Ppp1cc, Ppp2r1b, Ppp4r3a, Prdx1, Prdx2, Prodh2, Psma1,
Psma2, Psma6, Psmb3, Psmb7, Psmc1, Psmc5, Psmd6, Psme1, Pts, Rab38, Rack1, Raly, Ran, Rdh11, Reep6, Retsat, Rex1bd, Rexo2, RGD1561181, RGD1564906, RGD1565157, Rheb, Rhoa, Rnaset2, Rnh1,
Rnls, Rpl10a, Rpl29, Rps10, Rps15, Rps17, Rps3a, Rpsa, Rxrg, Samm50, Sc5d, Sccpdh, Scn4a, Sec11a, Selenbp1, Selenof, Selenow, Serpina10, Sigmar1, Slc10a1, Slc25a20, Slc25a3, Slc27a2, Slc39a4, Slc3a2,
Slpi, Smim7, Smpd1, Snrnp25, Snrpel1, Snx3, Sod1, Srsf5, Sub1, SULT1C1, Sult2a1, Swi5, Tacr1, Tbce, Tfg, Tfrc, Timcc, Timm23, Tmed2, Tmem14c, Tmem176a, Tmem254, Tmem97, Tmem9b, Tnfrsf9,
Tprg1l, Tst, Tuba1b, Tubb4b, Tubb5, Ube2b, Ubl4a, UGT1A6, Ugt2b15, Upb1, Urod, Usp18, Usp5, Vps26a, Vps29, Vps51, Wfdc2, Ybx1

Down-regulated or lower (281):
A2m, Aadat, Abcb11, Abhd2, Acaa2, Acadm, Acat1, Acly, Acox1, Acy1, Adamtsl4, Adh1c, Adhfe1, Adi1, Adss2, Adtrp, Ahcy, Akap4, Akr1a1, Akr1d1, Alb, Alcam, Aldh3a2, Aldh6a1, Ammecr1l,
Anapc11, Anpep, Apcs, Apoa5, Arhgef19, Arl8b, As3mt, Aspg, Atosa, Atp5f1a, Atp5f1c, Atp5f1d, Atp5mc1, Atp5mc3, Azgp1, Baat, Bkgd, Bnip3l, C13h1orf115, C2, C3, Cbs, Ccl6, Cd74, Cdc50a,
Cdh1, Cdipt, Cdo1, Cdv3l1, Churc1, Cisd1, Clk4, Clp1, Clu, Cmbl, Cmtr1, Cnot8, Coa5, Cops9, Cox7b, Cp, Creld2, Csrp1, Cstb, Cth, Ctsf, Cul3, Cxcl12, Cyp2c6, Cyp2e1,
Cyp3a18, Cyp4f6, Dab2ip, Dcxr, Ddc, Decr1, Degs1, Dgat2, Dhtkd1, Diaph1, Dio1, Dlc1, Dnaja2, Dnase1l3, Dpyd, Dusp3, Dynlt3, Ece1, Eef1b2, Ehhadh, Ei24, Eif4g2, Eif5, Enpp3, Erlin1,
Esd, Ethe1, Exosc5, F10, Fabp7, Fam91a1, Fasn, Fbxo9, Fbxw5, Fetub, Ftcd, Fth1, Furin, G0s2, G3bp2, Gamt, Gars1, Gbe1, Gcgr, Gck, Gda, Gk, Gls2, Glul, Gnmt,
Grhpr, Hacl1, Hadh, Hal, Hao2, Herpud1, Hexa, Hmgn1, Hrg, Hspa5, Hspa8, Ibsp, Icam1, Il6r, Irf2bpl, Isca2, Itih3, Ivns1abp, Kcne2, Klkb1, Kmo, Lamp1, Lamp2, Lamtor2, Ldhal1,
Lipc, Lman1, LOC100125365, LOC120101643, LOC679725, Lrp1, Lyplal1, Map2k5, Marchf6, Mat1a, Mbl1, Mgat4b, Mif, Mogs, Mrpl16, Mrps35, Mrps5, Msrb1, Mtarc2, Myh9, Naxd, Ndufa5, Ndufb11, Ndufb8, Nfib,
Ninj1, Nipsnap3a, Nit1, Nit2, Nnt, Nptxr, Nr1h3, Nrbp2, Pacc1, Pah, Parp16, Pcbp1, Pck1, Pdia5, Pemt, Pex5, Pfkfb1, Pigr, Pklr, Pc, Prelid1, Prkd3, Prl3a1, Prodh1, Prph,
Prr14l, Pxmp2, Pyroxd2, Rab29, Rarres2, Rbis, Rbm39, Rbpms2, Rdh7, Reln, Rida, Rmnd5a, Rnase4, Rnf10, Rnf19a, Rpl10, Rpl23, Rpl39, Rpl6, Rps11, Rps20, Rps6, Sar1b, Scp2, Sdhb,
Sds, Sec23b, Selenop, Sephs2, Serpina11, Serpina3c, Serpina3n, Serping1, Sert1, Sf3b2, Slc34a2, Slc37a4, Slc38a4, Slc40a1, Slc66a2, Slco2b1, Son, Sorbs1, Sparc, Sparcl1, Spcs3, Spp2, Sqor, Srd5a1, Stac3,
Stt3b, Sult1a1, Sult1e1, Sumo3, Sypl1, Syvn1, Tars1, Tbca, Tgoln2, Timm10, Timm8a1, Tmed9, Tmem150a, Tmem205, Tram1, Tsc22d1, Tsku, Txn1, Txnip, Ubl3, Ugp2, Urah, Use1, Usp38, Vegfa,
Vkorc1, Vtn, Wbp1l, Yipf1, Zfand6, Zfp36l1
